Organism: Homo sapiens
Source: CM4AI KOLF21J CRISPRi Gene Perturbation Atlas, Harmonizome

Up-regulated genes (210):
YPEL1, OR51L1, MYOCOS, CFC1, DIRAS3, C8G, VSIR, TNIP3, MTPN, KLHL41, TFE3, PPP1R14C, SCRT1, PLA1A, FOLR1, TRMT1, DHRS9, MYEOV, ADH7, NUTM2F, PAGE2B, SP140, P2RY1, SLC39A12, PCDHB8,
FAAH, IL1B, HBA2, PDZD9, AFG3L2, SBSN, VPS72, WDFY4, OR51M1, SPACA3, SSX3, PNOC, MRGPRE, LILRB4, ASPA, HELT, LY6G6C, MPZL1, HTR3C, GLT1D1, IL36B, RUMY2, SPINT3, GOLGA4, SLC27A4,
CASQ2, SOSTDC1, FAM167A, OTOP1, APOA2, TNFRSF13B, GARIN6, CDH12, HIGD2B, SLC19A3, ITGA10, SBK3, RALGAPA1, SOAT2, AGR3, ZBP1, AVPR2, PRSS57, SLFN11, PRPH, ZNF208, CHIA, PCDHGA3, HSPB9, TOP6BL,
SLC30A2, CCDC187, PLAAT2, CPQ, PRODH2, ATIC, TSPAN32, CRYGA, NOTUM, MSANTD5, PLIN1, CHRNG, S100A1, ZSCAN23, PRDM16, FAM47E, HNF4G, TRAK2, STYXL1, GPR173, FBXL8, LYVE1, EDN3, NPPA, CHRM4,
GASK1B, DDC, NICN1, FGL2, ANGPTL6, DLL4, CFAP73, MYO7B, SERPINA6, U2AF1L4, BTNL2, ELOVL3, LYZL1, ANXA10, GPN1, C2orf78, UTS2R, UBIAD1, PRR35, PER1, MEGF8, CELF3, TBC1D8, SSTR3, FAM90A11,
RGS9BP, EBF4, OLFML2A, COL6A5, RIIAD1, CCL27, GATA4, OR10A2, FAM9B, TNFSF13, EPCIP, ACTL6A, LKAAEAR1, NHERF4, ACP4, NDP, HOMEZ, DNAJC22, GALNTL5, MAN1A2, PLK1, MSMP, GARIN1A, OR6F1, VSTM2L,
ERVW-1, CAPN8, MDH2, RORC, PNLDC1, CCDC9B, CDPF1, SCRT2, CYP2E1, SYBU, MLC1, PERM1, ZNF556, XBP1, TRIM50, BMX, SLC26A4, AGAP4, GLOD5, THEMIS, OR6J1, BAZ2B, SAG, CFAP45, PRG2,
LYZL4, ZNF575, SOFU1, PREP, PIGM, SULT2A1, CPSF4, TAS2R13, CRH, F2RL3, MAD2L2, LY6L, CLCN2, PADI6, ANKS4B, CXCL2, KCNK9, LGI3, PCDHGB4, FBXO25, TRIM31, SIDT1, SP4, PCARE, TEX11,
FCMR, ERGIC2, PHTF2, CLEC18B, EMC1, TGM3, GLCCI1, DYNLT4, KCNRG, SLITRK1

Silenced gene: OXCT2
